Organism: Homo sapiens
Source: Enrichr library LINCS L1000 Chem Pert
Set type: genes differentially expressed after treatment with a drug or compound
Resource: https://clue.io/

Up-regulated or higher (89):
- ABLIM1 (actin binding LIM protein 1)
- ACKR1 (atypical chemokine receptor 1 (Duffy blood group))
- ACKR3 (atypical chemokine receptor 3)
- ACTA2 (actin alpha 2, smooth muscle)
- ADAMTS1 (ADAM metallopeptidase with thrombospondin type 1 motif 1)
- AOPEP (aminopeptidase O (putative))
- ARID5B (AT-rich interaction domain 5B)
- ASS1 (argininosuccinate synthase 1)
- C5AR1 (complement C5a receptor 1)
- CALB1 (calbindin 1)
- CALD1 (caldesmon 1)
- CBLB (Cbl proto-oncogene B)
- CCN3 (cellular communication network factor 3)
- CEMIP (cell migration inducing hyaluronidase 1)
- CFB (complement factor B)
- CLU (clusterin)
- CTSA (cathepsin A)
- CXCL12 (C-X-C motif chemokine ligand 12)
- DHCR24 (24-dehydrocholesterol reductase)
- DLC1 (DLC1 Rho GTPase activating protein)
- EAPP (E2F associated phosphoprotein)
- EFEMP1 (EGF-like fibulin extracellular matrix protein 1)
- EFNA1 (ephrin A1)
- EPAS1 (endothelial PAS domain protein 1)
- FABP4 (fatty acid binding protein 4)
- FILIP1L (filamin A interacting protein 1 like)
- FOSL2 (FOS like 2, AP-1 transcription factor subunit)
- GATA6 (GATA binding protein 6)
- GJA1 (gap junction protein alpha 1)
- GLS (glutaminase)
- GPX3 (glutathione peroxidase 3)
- GSTM3 (glutathione S-transferase mu 3)
- H2AC6 (H2A clustered histone 6)
- HMGCS1 (3-hydroxy-3-methylglutaryl-CoA synthase 1)
- HMOX1 (heme oxygenase 1)
- ICAM1 (intercellular adhesion molecule 1)
- IFI27 (interferon alpha inducible protein 27)
- IGFBP3 (insulin like growth factor binding protein 3)
- INHBB (inhibin subunit beta B)
- KIF2C (kinesin family member 2C)
- KLHL24 (kelch like family member 24)
- KRT19 (keratin 19)
- LAGE3 (L antigen family member 3)
- LAMP2 (lysosome associated membrane protein 2)
- LAPTM4B (lysosomal protein transmembrane 4 beta)
- LBH (LBH regulator of Wnt signaling pathway)
- LDLR (low density lipoprotein receptor)
- LDOC1 (LDOC1 regulator of NFKB signaling)
- MAGEA3 (MAGE family member A3)
- MAGEA6 (MAGE family member A6)
- MAGED2 (MAGE family member D2)
- MAL (mal, T cell differentiation protein (MAL blood group))
- MATN2 (matrilin 2)
- MUC1 (mucin 1, cell surface associated)
- MYL9 (myosin light chain 9)
- NEFL (neurofilament light chain)
- NEFM (neurofilament medium chain)
- NFKBIA (NFKB inhibitor alpha)
- OLFML3 (olfactomedin like 3)
- PALLD (palladin, cytoskeletal associated protein)
- PAPSS2 (3'-phosphoadenosine 5'-phosphosulfate synthase 2)
- PDLIM1 (PDZ and LIM domain 1)
- PECAM1 (platelet and endothelial cell adhesion molecule 1)
- PEG10 (paternally expressed 10)
- PIK3C2B (phosphatidylinositol-4-phosphate 3-kinase catalytic subunit type 2 beta)
- PIK3IP1 (phosphoinositide-3-kinase interacting protein 1)
- PLCB1 (phospholipase C beta 1)
- PRUNE2 (prune homolog 2 with BCH domain)
- SCNN1A (sodium channel epithelial 1 subunit alpha)
- SEMA3B (semaphorin 3B)
- SERPINB2 (serpin family B member 2)
- SGCE (sarcoglycan epsilon)
- SLC39A14 (solute carrier family 39 member 14)
- SLC39A4 (solute carrier family 39 member 4)
- SLC7A11 (solute carrier family 7 member 11)
- SQLE (squalene epoxidase)
- SQSTM1 (sequestosome 1)
- STXBP2 (syntaxin binding protein 2)
- TFPI2 (tissue factor pathway inhibitor 2)
- TGFBR3 (transforming growth factor beta receptor 3)
- THBS1 (thrombospondin 1)
- TNNC1 (troponin C1, slow skeletal and cardiac type)
- TOX (thymocyte selection associated high mobility group box)
- TP53I3 (tumor protein p53 inducible protein 3)
- TPM1 (tropomyosin 1)
- VPS28 (VPS28 subunit of ESCRT-I)
- VWF (von Willebrand factor)
- YPEL5 (yippee like 5)
- ZBTB16 (zinc finger and BTB domain containing 16)

Down-regulated or lower (85):
- ASF1B (anti-silencing function 1B histone chaperone)
- RRM2 (ribonucleotide reductase regulatory subunit M2)
- HLA-DQA1 (major histocompatibility complex, class II, DQ alpha 1)
- PHLDA1 (pleckstrin homology like domain family A member 1)
- DUSP6 (dual specificity phosphatase 6)
- CENPU (centromere protein U)
- POLE2 (DNA polymerase epsilon 2, accessory subunit)
- AZGP1 (alpha-2-glycoprotein 1, zinc-binding)
- CCND1 (cyclin D1)
- ADRB2 (adrenoceptor beta 2)
- PCLAF (PCNA clamp associated factor)
- MCM10 (minichromosome maintenance 10 replication initiation factor)
- FEN1 (flap structure-specific endonuclease 1)
- STC1 (stanniocalcin 1)
- EIF5A (eukaryotic translation initiation factor 5A)
- STEAP3 (STEAP3 metalloreductase)
- EIF4EBP1 (eukaryotic translation initiation factor 4E binding protein 1)
- MMP1 (matrix metallopeptidase 1)
- NELL2 (neural EGFL like 2)
- GAL (galanin and GMAP prepropeptide)
- PLAUR (plasminogen activator, urokinase receptor)
- CD44 (CD44 molecule (IN blood group))
- NT5E (5'-nucleotidase ecto)
- DENND1B (DENN domain containing 1B)
- CPVL (carboxypeptidase vitellogenic like)
- PLAU (plasminogen activator, urokinase)
- CDC45 (cell division cycle 45)
- MCM4 (minichromosome maintenance complex component 4)
- PHLDA2 (pleckstrin homology like domain family A member 2)
- PNP (purine nucleoside phosphorylase)
- MELK (maternal embryonic leucine zipper kinase)
- SLC43A3 (solute carrier family 43 member 3)
- PLAT (plasminogen activator, tissue type)
- CDK1 (cyclin dependent kinase 1)
- DNMBP (dynamin binding protein)
- TRIB2 (tribbles pseudokinase 2)
- TMEM158 (transmembrane protein 158)
- MALL (mal, T cell differentiation protein like)
- FABP7 (fatty acid binding protein 7)
- DTL (denticleless E3 ubiquitin protein ligase adapter)
- PKP1 (plakophilin 1)
- CA2 (carbonic anhydrase 2)
- SLC20A1 (solute carrier family 20 member 1)
- PTPRZ1 (protein tyrosine phosphatase receptor type Z1)
- BCL2 (BCL2 apoptosis regulator)
- HMGA1 (high mobility group AT-hook 1)
- PCNA (proliferating cell nuclear antigen)
- DUSP4 (dual specificity phosphatase 4)
- CAPG (capping actin protein, gelsolin like)
- KIF5C (kinesin family member 5C)
- MUC5B (mucin 5B, oligomeric mucus/gel-forming)
- RANBP1 (RAN binding protein 1)
- SPRY2 (sprouty RTK signaling antagonist 2)
- MCM6 (minichromosome maintenance complex component 6)
- CBFB (core-binding factor subunit beta)
- EZH2 (enhancer of zeste 2 polycomb repressive complex 2 subunit)
- SFRP1 (secreted frizzled related protein 1)
- PLP2 (proteolipid protein 2)
- NFE2L3 (NFE2 like bZIP transcription factor 3)
- TSPAN8 (tetraspanin 8)
- ICMT (isoprenylcysteine carboxyl methyltransferase)
- FOSL1 (FOS like 1, AP-1 transcription factor subunit)
- MCM5 (minichromosome maintenance complex component 5)
- SLC4A4 (solute carrier family 4 member 4)
- CD58 (CD58 molecule)
- BIRC5 (baculoviral IAP repeat containing 5)
- FZD1 (frizzled class receptor 1)
- TFAP2C (transcription factor AP-2 gamma)
- CASP10 (caspase 10)
- MYBL1 (MYB proto-oncogene like 1)
- ETV1 (ETS variant transcription factor 1)
- ALDH1A3 (aldehyde dehydrogenase 1 family member A3)
- SERPINE2 (serpin family E member 2)
- GINS2 (GINS complex subunit 2)
- ZWINT (ZW10 interacting kinetochore protein)
- TRIM2 (tripartite motif containing 2)
- MTCL1 (microtubule crosslinking factor 1)
- MCM3 (minichromosome maintenance complex component 3)
- DBF4 (DBF4-CDC7 kinase regulatory subunit)
- RRM1 (ribonucleotide reductase catalytic subunit M1)
- MCUB (mitochondrial calcium uniporter dominant negative subunit beta)
- CHI3L1 (chitinase 3 like 1)
- STX1A (syntaxin 1A)
- CYBA (cytochrome b-245 alpha chain)
- ETV5 (ETS variant transcription factor 5)

Gene list: LJP006 MDAMB231 24H-AS-605240-10
